GSK-126
Homo sapiens, Harmonizome dataset LINCS L1000 CMAP Chemical Perturbation Consensus Signatures

Set type: small molecule perturbation
Association: gene-small molecule associations by differential expression of gene following small molecule perturbation
Measurement: gene expression by L1000 assay

Increased expression (2):
ST6GALNAC2, GAPDH

Decreased expression (1):
NR2F6
